Organism: Homo sapiens
Source: Harmonizome dataset Tahoe Therapeutics Tahoe 100M Perturbation Atlas
Set type: drug perturbation
Association: gene-drug perturbation associations by differential expression of gene following drug perturbation
Measurement: gene expression by RNA-seq

Increased expression (100):
- MEST (mesoderm specific transcript)
- FGFR1 (fibroblast growth factor receptor 1)
- IMMP2L (inner mitochondrial membrane peptidase subunit 2)
- TOP2B (DNA topoisomerase II beta)
- EEF1A1 (eukaryotic translation elongation factor 1 alpha 1)
- PDE4D (phosphodiesterase 4D)
- PDE10A (phosphodiesterase 10A)
- VEGFA (vascular endothelial growth factor A)
- GSE1 (Gse1 coiled-coil protein)
- RPL3 (ribosomal protein L3)
- EEF2 (eukaryotic translation elongation factor 2)
- RPL4 (ribosomal protein L4)
- PDE4B (phosphodiesterase 4B)
- QKI (QKI, KH domain containing RNA binding)
- PRELID2 (PRELI domain containing 2)
- TMSB4X (thymosin beta 4 X-linked)
- HSPA8 (heat shock protein family A (Hsp70) member 8)
- MATR3 (matrin 3)
- UBR5 (ubiquitin protein ligase E3 component n-recognin 5)
- HIF1A (hypoxia inducible factor 1 subunit alpha)
- PCDH7 (protocadherin 7)
- ITGAV (integrin subunit alpha V)
- RAD51B (RAD51 paralog B)
- MED13L (mediator complex subunit 13L)
- YEATS2 (YEATS domain containing 2)
- ANO6 (anoctamin 6)
- FAM120B (family with sequence similarity 120 member B)
- OGA (O-GlcNAcase)
- ADGRA3 (adhesion G protein-coupled receptor A3)
- MACF1 (microtubule actin crosslinking factor 1)
- ERO1A (endoplasmic reticulum oxidoreductase 1 alpha)
- SFTPA2 (surfactant protein A2)
- FGFR2 (fibroblast growth factor receptor 2)
- FTH1 (ferritin heavy chain 1)
- PTP4A1 (protein tyrosine phosphatase 4A1)
- BHLHE40 (basic helix-loop-helix family member e40)
- ARRDC3 (arrestin domain containing 3)
- PAXBP1 (PAX3 and PAX7 binding protein 1)
- USP24 (ubiquitin specific peptidase 24)
- OSBPL10 (oxysterol binding protein like 10)
- BCOR (BCL6 corepressor)
- EIF4H (eukaryotic translation initiation factor 4H)
- ARHGAP21 (Rho GTPase activating protein 21)
- MMP16 (matrix metallopeptidase 16)
- NCKAP1 (NCK associated protein 1)
- MNAT1 (MNAT1 component of CDK activating kinase)
- HIVEP2 (HIVEP zinc finger 2)
- ZNF292 (zinc finger protein 292)
- HOXA3 (homeobox A3)
- PDK4 (pyruvate dehydrogenase kinase 4)
- COA1 (cytochrome c oxidase assembly factor 1)
- PTBP2 (polypyrimidine tract binding protein 2)
- MED14 (mediator complex subunit 14)
- PRKCE (protein kinase C epsilon)
- USP3 (ubiquitin specific peptidase 3)
- SEPTIN11 (septin 11)
- GTF2I (general transcription factor IIi)
- KDM5C (lysine demethylase 5C)
- KLHDC10 (kelch domain containing 10)
- ATP11A (ATPase phospholipid transporting 11A)
- NUBPL (NUBP iron-sulfur cluster assembly factor, mitochondrial)
- MYEF2 (myelin expression factor 2)
- RPS3A (ribosomal protein S3A)
- VGLL4 (vestigial like family member 4)
- NCOR2 (nuclear receptor corepressor 2)
- TIAL1 (TIA1 cytotoxic granule associated RNA binding protein like 1)
- RPS18 (ribosomal protein S18)
- FAR1 (fatty acyl-CoA reductase 1)
- PRKN (parkin RBR E3 ubiquitin protein ligase)
- USP9X (ubiquitin specific peptidase 9 X-linked)
- TSHZ2 (teashirt zinc finger homeobox 2)
- TAC4 (tachykinin precursor 4)
- SGCE (sarcoglycan epsilon)
- YWHAG (tyrosine 3-monooxygenase/tryptophan 5-monooxygenase activation protein gamma)
- ANKIB1 (ankyrin repeat and IBR domain containing 1)
- UBQLN1 (ubiquilin 1)
- CAPRIN1 (cell cycle associated protein 1)
- AHNAK (AHNAK nucleoprotein)
- TCF20 (transcription factor 20)
- STX8 (syntaxin 8)
- AKR1C2 (aldo-keto reductase family 1 member C2)
- TRIM33 (tripartite motif containing 33)
- LUC7L2 (LUC7 like 2, pre-mRNA splicing factor)
- ZNF608 (zinc finger protein 608)
- SNRNP200 (small nuclear ribonucleoprotein U5 subunit 200)
- ATXN7 (ataxin 7)
- SUPT5H (SPT5 homolog, DSIF elongation factor subunit)
- MAML3 (mastermind like transcriptional coactivator 3)
- SKIL (SKI like proto-oncogene)
- KDM1A (lysine demethylase 1A)
- ARID1B (AT-rich interaction domain 1B)
- SYNCRIP (synaptotagmin binding cytoplasmic RNA interacting protein)
- SNX13 (sorting nexin 13)
- BTBD3 (BTB domain containing 3)
- ARMH3 (armadillo like helical domain containing 3)
- KANK1 (KN motif and ankyrin repeat domains 1)
- USP32 (ubiquitin specific peptidase 32)
- TSNAX (translin associated factor X)
- BIRC2 (baculoviral IAP repeat containing 2)
- HSF2 (heat shock transcription factor 2)

Decreased expression (100):
VIM GAPDH PTMA RPS6 HSP90AA1 CENPF CADM2 MGP TMSB10 RPS23 HSP90AB1 RPL34 RPS8 RPS24 RPL35A PEG10 RPLP1 RPL31 RPLP2 RPL23 RPS19 TOP2A NFAT5 S100A9 B3GALT1
RPS11 RPS14 ACTG1 FTL KTN1 HMGA1 RPL37 MT2A HMGA2 RPL12 JMJD1C RPS25 TPT1 RPS12 RPS3 RPS13 RPL19 NUCKS1 NAP1L1 RPL37A ARIH1 SOX4 HMGB1 RAB7A FBXO11
CENPE RACK1 RPL11 ANKHD1 AFF4 ANKRD12 RPL26 RPL36 RPL27A TPM4 RPS10 EGR1 PABPC1 RPS17 RPL17-C18orf32 CTBP2 DEK HERC4 DSTN CSNK1A1 BBX HSPA5 ARL6IP1 RPS15 RPS21
EIF1 RPL28 ZFP36L1 RPS5 RPL32 TPX2 RPL8 RPL9 CRY1 CBX3 RRBP1 RABGEF1 HSPA9 CD55 LOC102724023 IER3 APLP2 PHIP SMC3 ENO1 HSP90B1 RPL5 PFN1 ZBTB20 RPS29

Gene list: Balsalazide (sodium hydrate)_AN3 CA
Balsalazide (sodium hydrate) perturbation in AN3 CA cell line (Tahoe Therapeutics)
